Perturb_7494_KD_DICER1_SRP186271
Homo sapiens, Harmonizome dataset PerturbAtlas Signatures of Differentially Expressed Genes for Gene Perturbations

KD perturbation targeting DICER1 in HEK293T cell line (Study accession: SRP186271) (PerturbAtlas)

Set type: gene perturbation
Association: gene-gene perturbation associations by differential expression of gene A following perturbation of gene B
Measurement: gene expression by RNA-seq

Increased expression (100):
MPPE1, LTO1, SPRYD4, ZNF235, CCDC152, KRT8, OGG1, TUBB6, SLC35E2B, H4C9, ZNF135, CERKL, CDC42SE1, PDIA3, CENPO, ZNF224, CIMIP2A, JMJD8, PTER, PHF10, ENOSF1, NFATC3, WDR33, CGREF1, AP1G2,
IL17D, ACBD6, NOC2L, BNIP3L, CCDC159, GPR39, EMG1, PPP1R13B, PSMG2, SARM1, FAAP20, LYRM2, DENND2A, SBF2, GCC1, NEFL, FMNL3, KCP, SLC25A21, VTI1B, HOXA10, DLD, VPS37A, LRRC75A, POLG,
ENO3, GJD3, LECT2, DMAC2L, ATP8B4, RAPSN, HEATR1, BRI3, EMC9, SLC24A5, C10orf95, RER1, RABGEF1, IFT22, DIPK1B, HGS, COG5, PHYHIPL, PDZD7, SEC61A2, SLC19A1, LCTL, FAM228B, ARHGEF40, ZC3H14,
FADS1, MPDU1, SZT2, ENTPD5, TRABD2A, GADD45GIP1, ITGB1BP1, LOXL3, AP4M1, PQBP1, WDR83, MRNIP, LY6K, CCDC107, DNAJC17, JSRP1, SVIL, MRPL34, WDR41, WDR38, RFXANK, MSMP, TECPR1, SPATA6L, CAPN12

Decreased expression (100):
- SYNC (syncoilin, intermediate filament protein)
- FBXL3 (F-box and leucine rich repeat protein 3)
- CLN5 (CLN5 lysosomal BMP synthase)
- DIS3 (DIS3 exosome endoribonuclease and 3'-5' exoribonuclease)
- CHM (CHM Rab escort protein)
- FMO1 (flavin containing dimethylaniline monoxygenase 1)
- E2F5 (E2F transcription factor 5)
- CEP295 (centrosomal protein 295)
- DDR2 (discoidin domain receptor tyrosine kinase 2)
- EIF4G2 (eukaryotic translation initiation factor 4 gamma 2)
- NAALAD2 (N-acetylated alpha-linked acidic dipeptidase 2)
- BORA (BORA aurora kinase A activator)
- SLC6A4 (solute carrier family 6 member 4)
- GLT8D1 (glycosyltransferase 8 domain containing 1)
- MARCHF1 (membrane associated ring-CH-type finger 1)
- KANSL1L (KAT8 regulatory NSL complex subunit 1 like)
- DDX5 (DEAD-box helicase 5)
- U2SURP (U2 snRNP associated SURP domain containing)
- CSDE1 (cold shock domain containing E1)
- CCT2 (chaperonin containing TCP1 subunit 2)
- PLCE1 (phospholipase C epsilon 1)
- NEXN (nexilin F-actin binding protein)
- USP1 (ubiquitin specific peptidase 1)
- GPLD1 (glycosylphosphatidylinositol specific phospholipase D1)
- CTR9 (CTR9 component of Paf1/RNA polymerase II complex)
- CCT3 (chaperonin containing TCP1 subunit 3)
- BCLAF1 (BCL2 associated transcription factor 1)
- HNRNPH1 (heterogeneous nuclear ribonucleoprotein H1)
- SET (SET nuclear proto-oncogene)
- TPR (translocated promoter region, nuclear basket protein)
- H2AZ1 (H2A.Z variant histone 1)
- SERBP1 (SERPINE1 mRNA binding protein 1)
- KCNAB1 (potassium voltage-gated channel subfamily A regulatory beta subunit 1)
- RAN (RAN, member RAS oncogene family)
- PARP1 (poly(ADP-ribose) polymerase 1)
- BEX3 (brain expressed X-linked 3)
- DIPK1A (divergent protein kinase domain 1A)
- RPL7 (ribosomal protein L7)
- HSP90AB1 (heat shock protein 90 alpha family class B member 1)
- ABRAXAS1 (abraxas 1, BRCA1 A complex subunit)
- DDX21 (DExD-box helicase 21)
- GLO1 (glyoxalase I)
- GNL3 (G protein nucleolar 3)
- PLS3 (plastin 3)
- CANX (calnexin)
- SCAND3 (SCAN domain containing 3)
- CYCS (cytochrome c, somatic)
- CENPE (centromere protein E)
- MTDH (metadherin)
- XRCC5 (X-ray repair cross complementing 5)
- TMEM126A (transmembrane protein 126A)
- HNRNPC (heterogeneous nuclear ribonucleoprotein C)
- ZNF24 (zinc finger protein 24)
- DHX32 (DEAH-box helicase 32 (putative))
- EIF2S2 (eukaryotic translation initiation factor 2 subunit beta)
- RPL34 (ribosomal protein L34)
- RPS20 (ribosomal protein S20)
- FYN (FYN proto-oncogene, Src family tyrosine kinase)
- MSH3 (mutS homolog 3)
- BLTP3A (bridge-like lipid transfer protein family member 3A)
- PLLP (plasmolipin)
- NAP1L1 (nucleosome assembly protein 1 like 1)
- SRSF3 (serine and arginine rich splicing factor 3)
- CAPRIN1 (cell cycle associated protein 1)
- LUC7L3 (LUC7 like 3 pre-mRNA splicing factor)
- RPL10A (ribosomal protein L10a)
- SFPQ (splicing factor proline and glutamine rich)
- RBMX (RNA binding motif protein X-linked)
- RASA1 (RAS p21 protein activator 1)
- KTN1 (kinectin 1)
- TPM3 (tropomyosin 3)
- EIF3E (eukaryotic translation initiation factor 3 subunit E)
- HTATSF1 (HIV-1 Tat specific factor 1)
- PPA1 (inorganic pyrophosphatase 1)
- NPM1 (nucleophosmin 1)
- CKAP2 (cytoskeleton associated protein 2)
- GSE1 (Gse1 coiled-coil protein)
- CKAP5 (cytoskeleton associated protein 5)
- CTSA (cathepsin A)
- CRYBG3 (crystallin beta-gamma domain containing 3)
- EXOSC9 (exosome component 9)
- SRSF11 (serine and arginine rich splicing factor 11)
- CDC42 (cell division cycle 42)
- USP16 (ubiquitin specific peptidase 16)
- RBIS (ribosomal biogenesis factor)
- HSPD1 (heat shock protein family D (Hsp60) member 1)
- WDR43 (WD repeat domain 43)
- MCM4 (minichromosome maintenance complex component 4)
- GYG1 (glycogenin 1)
- PIN4 (peptidylprolyl cis/trans isomerase, NIMA-interacting 4)
- PCCB (propionyl-CoA carboxylase subunit beta)
- H1-3 (H1.3 linker histone, cluster member)
- SSBP1 (single stranded DNA binding protein 1)
- RPL21 (ribosomal protein L21)
- NCBP2L (nuclear cap binding protein subunit 2 like)
- TARS1 (threonyl-tRNA synthetase 1)
- NOP58 (NOP58 ribonucleoprotein)
- TASOR (transcription activation suppressor)
- PPP6R3 (protein phosphatase 6 regulatory subunit 3)
- CCNA2 (cyclin A2)
